Gene list: ZD 7288
Species: Homo sapiens
Database: Harmonizome dataset DeepCoverMOA Drug Mechanisms of Action
Link: https://pubchem.ncbi.nlm.nih.gov/compound/123983
Set type: drug perturbation
Association: gene-small molecule associations by differential expression of gene following small molecule perturbation
Measurement: protein expression by mass spectrometry

High expression (100):
WWC2, DHFR, NME3, CAMTA1, LRRC58, CLCN6, MALSU1, SLC9A6, MYORG, UPRT, ANGPTL4, CD320, SLC6A8, ZNF319, TACSTD2, ENTR1, ANKRD39, SUMO2, PCLO, C1orf50, PFKFB1, MYBL1, TIMM8A, TRIM23, SAXO6,
CELSR3, CCNDBP1, USP46, SEMA6B, BHLHE40, TBC1D13, DNASE1L1, PEX5, VSNL1, IL13RA1, DGKD, RWDD1, NAV3, NDUFAB1, FBLIM1, PFKFB4, C8orf76, H1-2, ZNF101, LYST, TOMM5, UQCRH, SEPTIN7, TNNC2, RCBTB1,
TWF1, MYL3, POLQ, PTMA, FNTA, PRKCH, CALM2, JAG2, BFAR, SP100, TMC6, SEMA4D, NDUFA3, SLC2A3, AARSD1, F2RL1, COBL, MDM4, AKR1C3, NDRG1, HPCAL4, DLEC1, NENF, EIF3K, RAD23B,
HMGB2, DDTL, BCL2L1, SLC25A21, ADI1, ZNF518B, TMEM222, SLC35E1, TEAD2, PAFAH1B2, CACNA2D2, ATP6V1E2, TTC1, COPS4, BSDC1, APOBEC3D, MMP14, SIGIRR, DEPDC1, KCTD5, F10, KCTD2, CNPY2, PSEN2, DUSP7

Low expression (99):
- HSCB (HscB mitochondrial iron-sulfur cluster cochaperone)
- AP5Z1 (adaptor related protein complex 5 subunit zeta 1)
- ARHGEF4 (Rho guanine nucleotide exchange factor 4)
- DGCR2 (DiGeorge syndrome critical region gene 2)
- COL1A1 (collagen type I alpha 1 chain)
- PLXND1 (plexin D1)
- BTBD3 (BTB domain containing 3)
- BCL6 (BCL6 transcription repressor)
- CDKN1A (cyclin dependent kinase inhibitor 1A)
- ZNF239 (zinc finger protein 239)
- CAMTA2 (calmodulin binding transcription activator 2)
- PMFBP1 (polyamine modulated factor 1 binding protein 1)
- GBA2 (glucosylceramidase beta 2)
- PPARD (peroxisome proliferator activated receptor delta)
- PON3 (paraoxonase 3)
- ANTKMT (adenine nucleotide translocase lysine methyltransferase)
- ADGRG6 (adhesion G protein-coupled receptor G6)
- CAB39L (calcium binding protein 39 like)
- CTSC (cathepsin C)
- KRTCAP3 (keratinocyte associated protein 3)
- PYGO2 (pygopus family PHD finger 2)
- UNC13D (unc-13 homolog D)
- FKBP1A (FKBP prolyl isomerase 1A)
- SLC27A3 (solute carrier family 27 member 3)
- DHRS2 (dehydrogenase/reductase 2)
- TANC2 (tetratricopeptide repeat, ankyrin repeat and coiled-coil containing 2)
- CKS1B (CDC28 protein kinase regulatory subunit 1B)
- CDPF1 (cysteine rich DPF motif domain containing 1)
- TECPR2 (tectonin beta-propeller repeat containing 2)
- ARHGAP22 (Rho GTPase activating protein 22)
- ZMAT5 (zinc finger matrin-type 5)
- GFOD2 (Gfo/Idh/MocA-like oxidoreductase domain containing 2)
- TTC31 (tetratricopeptide repeat domain 31)
- KALRN (kalirin RhoGEF kinase)
- SNRPC (small nuclear ribonucleoprotein polypeptide C)
- KDM6A (lysine demethylase 6A)
- ACAP3 (ArfGAP with coiled-coil, ankyrin repeat and PH domains 3)
- ABCC2 (ATP binding cassette subfamily C member 2)
- PCGF5 (polycomb group ring finger 5)
- SIPA1L2 (signal induced proliferation associated 1 like 2)
- MSRB2 (methionine sulfoxide reductase B2)
- CABLES2 (Cdk5 and Abl enzyme substrate 2)
- CDKN1B (cyclin dependent kinase inhibitor 1B)
- SP4 (Sp4 transcription factor)
- ZMYND19 (zinc finger MYND-type containing 19)
- ZNF692 (zinc finger protein 692)
- CSNK1G3 (casein kinase 1 gamma 3)
- OSTM1 (osteoclastogenesis associated transmembrane protein 1)
- HIPK1 (homeodomain interacting protein kinase 1)
- GTF3A (general transcription factor IIIA)
- CCND3 (cyclin D3)
- PIGW (phosphatidylinositol glycan anchor biosynthesis class W)
- CREB3L2 (cAMP responsive element binding protein 3 like 2)
- ZNF600 (zinc finger protein 600)
- CEP85L (centrosomal protein 85L)
- RAMAC (RNA guanine-7 methyltransferase activating subunit)
- NOVA1 (NOVA alternative splicing regulator 1)
- PXN (paxillin)
- SUCO (SUN domain containing ossification factor)
- PALB2 (partner and localizer of BRCA2)
- HSP90AA4P (heat shock protein 90 alpha family class A member 4, pseudogene)
- TMEM184A (transmembrane protein 184A)
- AGPAT4 (1-acylglycerol-3-phosphate O-acyltransferase 4)
- PRELID3B (PRELI domain containing 3B)
- GALNT12 (polypeptide N-acetylgalactosaminyltransferase 12)
- FBXL20 (F-box and leucine rich repeat protein 20)
- ZFTA (zinc finger translocation associated)
- SPEG (striated muscle enriched protein kinase)
- FOXRED2 (FAD dependent oxidoreductase domain containing 2)
- TMTC2 (transmembrane O-mannosyltransferase targeting cadherins 2)
- SNX25 (sorting nexin 25)
- SEMA3C (semaphorin 3C)
- HEXIM2 (HEXIM P-TEFb complex subunit 2)
- MEST (mesoderm specific transcript)
- SCMH1 (Scm polycomb group protein homolog 1)
- SNTB1 (syntrophin beta 1)
- LATS2 (large tumor suppressor kinase 2)
- PRG4 (proteoglycan 4)
- HSD11B2 (hydroxysteroid 11-beta dehydrogenase 2)
- SMARCC2 (SWI/SNF related BAF chromatin remodeling complex subunit C2)
- SLC41A3 (solute carrier family 41 member 3)
- MYL9 (myosin light chain 9)
- IGFBP2 (insulin like growth factor binding protein 2)
- MATR3 (matrin 3)
- DHRS1 (dehydrogenase/reductase 1)
- ZNF532 (zinc finger protein 532)
- F5 (coagulation factor V)
- KDELR2 (KDEL endoplasmic reticulum protein retention receptor 2)
- CROCC2 (ciliary rootlet coiled-coil, rootletin family member 2)
- MYZAP (myocardial zonula adherens protein)
- CHAC1 (ChaC glutathione specific gamma-glutamylcyclotransferase 1)
- ZNF544 (zinc finger protein 544)
- ALK (ALK receptor tyrosine kinase)
- ENO1 (enolase 1)
- FADS3 (fatty acid desaturase 3)
- EPM2AIP1 (EPM2A interacting protein 1)
- HMCN1 (hemicentin 1)
- GDF15 (growth differentiation factor 15)
- GNPAT (glyceronephosphate O-acyltransferase)
